Gene set: Asthma C0004096 human GSE4302 sample 318
Species: Homo sapiens
Database: Enrichr library Disease Perturbations from GEO
Study: GSE4302
Set type: genes differentially expressed in disease samples or models against controls
Resource: http://www.ncbi.nlm.nih.gov/geo/

Up-regulated or higher (243):
AACS ACSBG1 ADAMDEC1 ADCY4 ANKRD13B ANKRD18B ANKRD20A11P ARHGEF19 ARHGEF26-AS1 ATAD2 BAK1 BARD1 BEX3 BORCS7 BSCL2 BTBD3 C16orf54 C9orf152 CBR3 CBX1 CCDC80 CCL20 CDC42EP5 CDC7 CDH26
CEACAM5 CEACAM8 CEL CELF6 CFAP184 CFDP1 CHCHD10 CLC CLCA1 CNFN COL3A1 COL6A3 COLEC12 CPA3 CSF2RB CST1 CST2 CST4 CXCL13 CYB5R2 DCAF4L1 DCXR DDX11L2 DEFB4A DLG1-AS1
DOCK3 DSC3 DTHD1 EHD2 EHF EOLA1-DT EPHB4 FABP4 FAM110C FAM3B FAM95A FGR FKBP5 FLACC1 FMOD FSCN1 GAS2 GGH GJA1 GJA4 GJB2 GPR183 GTF2H2C GXYLT2 HACD3
HBA1 HBB HCP5 HLA-DPB1 HOGA1 HPGDS HSD11B2 IFI27 IFI6 IFITM1 IL1R2 ITLN1 JCHAIN KANSL1 KCNJ16 KIF11 KIT KRT14 KRT15 KRT23 KRT5 KRT6A KRT6C LAMP3 LINC00423
LINC00960 LINC01410 LOC100129907 LOC100131993 LOC100288152 LOC100422737 LOC100505946 LOC100506360 LOC100506777 LOC100506848 LOC100507315 LOC101929224 LOC102606465 LOC285074 LOC642236 LOC727820 LOC729732 LRRC36 LRRC37A2 LRRC37A4P LUM LY6G5C MAOA MCUB MGC70870
MGLL MIA MLLT11 MMP1 MMP10 MMP13 MRLN MRPL41 MT-CO1 MT-CO3 MVB12A MXRA7 MYLK3 NBL1 NDEL1 NELL2 NFIC NINJ2 NPTN-IT1 NTF4 NUP85 OTUD6B-AS1 P2RY14 PATL2 PCAT19
PCP4L1 PHACTR3 PKIB PLS3 PNLDC1 POGLUT3 POSTN POU2AF3 PRB1 PRB4 PRODH PRR4 PRSS16 PSTPIP2 PTN RAMP1 RAPGEFL1 RASSF2 RASSF6 RBM38 RHBDF2 RHEX RNF157-AS1 RPS10 RPS16P5
RPS6KA2 S100A12 S100A2 S100A8 SACK1B SDCBP2 SERINC5 SERPINA3 SERPINB13 SERPINB2 SERPINB7 SERPINI2 SERTAD1 SGK1 SIGLEC10 SIRAL2 SKA2 SLC16A10 SLC16A14 SLC16A9 SLC18A2 SLC26A2 SLC39A4 SLC9A3-OT1 SLCO1B3
SMAP1 SNAPC1 SNHG15 SNX31 SPARC SPATS1 SPINK5 SPRR1B SPRR2B SPRR3 SPTSSA SRD5A2 STOM SULT1E1 SULT2B1 SYCE3 TBC1D14 TCF7L1 TEX26 TFCP2L1 TFEB TFF3 TMEM115 TMEM190 TMEM200A
TPSAB1 TPSB2 TSIX TTC7B TTLL12 TWIST1 TYMS UPK1B VWA3B XIST XK YDJC ZMAT2 ZMAT4 ZNF132 ZNF256 ZNF529-AS1 ZNF749

Down-regulated or lower (357):
SAA4, GIMAP2, CSTA, ITGA2, LOC101928068, ODC1, MCEMP1, CYP2A13, GLRB, KIF21B, SLCO2A1, ST8SIA4, FBXO6, CNTN3, CD74, VTCN1, C16orf89, ADIPOQ, SEC61B, C11orf97, LXN, CCDC50, ZNF846, LRRC17, ARHGAP42,
PIK3C2B, HSPA8, METTL2B, CNTD1, FREM2, HLA-DPA1, CLEC2B, LTF, SLAMF7, CARD16, RPP38, CXorf58, DNAAF2, DPYSL2, MUC5B, ZNF185, HMGN2P46, SERPINB11, TMEM125, GRAMD2B, SGMS1, DLEC1, CATSPERD, TXLNB, GBP6,
CILP, CHST15, LINC00622, MISO1, BCAR3, SCO2, FOS, LOC100131354, LOC100130911, SERPINI1, PAX8-AS1, GTSF1, LOC645984, FAAH2, ERICH3-AS1, TNS3, CLCA4, CRYM, SMYD4, LOC646470, IL18, UTY, RNPEP, RND3, COL9A2,
PCAT18, HLA-DRB4, MALL, PRR29, CYP4Z2P, COLGALT2, STEAP4, SHISA2, OR2A9P, CRTAM, NR4A2, ATP5F1E, C3, DAPK1, KLK11, PKD2, LYG1, ANO5, HLA-DRB1, GABRE, FCGR3B, RFTN1, GUSBP15, CXCL10, SCNN1G,
TPTE2P6, VMO1, KCNA1, MSMB, SMN2, AMIGO2, DPP4, ASB9, NXPH4, TMEM47, SLC27A2, FHOD3, PLA2G4D, PRRG1, ZSCAN31, KCNK5, CAPN13, ZCCHC18, GPX8, ZNF667-AS1, SPOCK3, LOC730101, PPT1, LOC100507273, HLA-DQA1,
LINC01554, ZG16B, HLA-DRB3, LOC440983, CRABP2, IER3, EPDR1, LMO3, WFDC3, LY86, FGF7P3, SLC15A2, PF4V1, SLC44A3, HHLA2, SCN4B, SCNN1B, PTGFR, ECRG4, GCH1, CRISP2, LOC284578, SLC5A1, MRPL22, RPRML,
ERP27, CLEC2D, LOC100286909, APOBEC3B, RBM26-AS1, TMEM165, TNFAIP2, CRYZ, ISL1, RYR3, LCN2, CYP2B7P, FAR2P2, NCEH1, CD8A, RPF2, SCGB3A1, GSTA3, DPF2, TRIM5, DNAJC5B, HLA-DRB5, LRRC70, CAPNS1, GLRX,
ADH7, CDH2, FGF7, MSLN, PI3, NIPSNAP3B, TMEM170B, GPRASP1, LCN12, LOC100507397, CD300LF, CP, APELA, RTN1, LOC100509764, IFT74, MCF2L2, EGR1, MRGPRX1, RPS14P3, CCR5, TOX, TMEM38B, GALNT6, GNE,
SNRPD2, C19orf33, PPIL3, TDRP, COL24A1, LOC100287349, TALDO1, C19orf18, AHSA2P, MAP2, MSS51, HLA-DQB1, CXCL6, ADCY6, GRP, LYPD6B, RPS8, CAPN8, C6, CYP4F30P, CTSC, ATP12A, ME1, LOC100507455, FAM218A,
RPS4Y1, PLK2, MEF2C, ARL16, EOMES, PM20D1, TTC16, USP9Y, TLR1, SECTM1, MARCO, TXNRD1, CH25H, MAFF, FBXW10, CD200, DIS3L, HMGCR, SEC24B-AS1, LRRC63, C1GALT1, TRIM55, ITM2A, LOC100506761, SLIT2,
RAP2C, FOXQ1, DLEU2, PRKAR2B, SDHAP2, LOC100133583, CDH13, ZNF321P, CCDC68, BPIFA1, TXLNGY, MIR570HG, PNMA8A, CES1, C4BPB, GOLGA8B, DUSP5, AKR1C2, CYP2F1, LOC100506090, GABRG1, MACIR, ZDBF2, LRRK2, NMI,
CYP4B1, CXCL9, CEACAM6, PLGLA, UMAD1, COX14, IP6K3, HLA-DRA, NTS, DCST2, LRRN1, NPTX2, ASS1, RPS18, AQP5, KCNMB2, LOC100271832, NOP58, LOC100507560, HSD17B11, CPAMD8, SLC39A10, RGMB, MAGT1, RBM6,
CCL18, TNFRSF11A, CWH43, PCDH17, H1-2, LINC01465, SLC7A7, VGLL3, CAT, KDM5D, HLA-DMA, CFD, HLA-DMB, THOC1, FOLR3, CLSTN2, STAC, HLA-DRB6, PTPN20, LY96, POU4F2, CYP2J2, LOC200772, KLRC1, VLDLR,
LOC158402, ZFP30, SLC2A10, ADAMTS3, ALDH3A1, ARMCX2, C2CD4A, PLGLB2, PRKXP1, NOVA1, RARRES1, SLC25A43, SLC7A9, LOC100132884, FN1, LIPT1, UBD, ATF7IP2, ALDH2, NOTCH2, CHP2, LOC100507185, PDGFD, PODXL, LRGUK,
SFTA1P, LOC100288675, SLC12A2, MUC13, LOC728804, NPIPB15, TMEM45A
